Organism: Homo sapiens
Source: Harmonizome dataset LINCS L1000 CMAP Signatures of Differentially Expressed Genes for Small Molecules
Set type: small molecule perturbation
Association: gene-small molecule associations by differential expression of gene following small molecule perturbation
Measurement: gene expression by L1000 assay

Increased expression (39):
- IGHM (immunoglobulin heavy constant mu)
- FDXR (ferredoxin reductase)
- 1060P11.3
- GADD45A (growth arrest and DNA damage inducible alpha)
- MICALL1 (MICAL like 1)
- LAMP1 (lysosome associated membrane protein 1)
- MAGEA3 (MAGE family member A3)
- RSRP1 (arginine and serine rich protein 1)
- TNFRSF10B (TNF receptor superfamily member 10b)
- NID2 (nidogen 2)
- INSM1 (INSM transcriptional repressor 1)
- KRT18 (keratin 18)
- DAPK1 (death associated protein kinase 1)
- NR4A2 (nuclear receptor subfamily 4 group A member 2)
- SESN1 (sestrin 1)
- NEAT1 (nuclear paraspeckle assembly transcript 1)
- CCNG1 (cyclin G1)
- CHAC1 (ChaC glutathione specific gamma-glutamylcyclotransferase 1)
- PRUNE2 (prune homolog 2 with BCH domain)
- MTSS1 (MTSS I-BAR domain containing 1)
- H2AC6 (H2A clustered histone 6)
- ENO1 (enolase 1)
- AREG (amphiregulin)
- CDKN1A (cyclin dependent kinase inhibitor 1A)
- H2BC5 (H2B clustered histone 5)
- ID1 (inhibitor of DNA binding 1)
- H2BC12 (H2B clustered histone 12)
- RPS27L (ribosomal protein S27 like)
- CD24 (CD24 molecule)
- ME1 (malic enzyme 1)
- ERAP2 (endoplasmic reticulum aminopeptidase 2)
- H2BC12L (H2B clustered histone 12 like)
- GJA1 (gap junction protein alpha 1)
- PLXNB2 (plexin B2)
- FAS (Fas cell surface death receptor)
- TRIP6 (thyroid hormone receptor interactor 6)
- VDAC1 (voltage dependent anion channel 1)
- CASP10 (caspase 10)
- IRS2 (insulin receptor substrate 2)

Decreased expression (34):
- ABCC5 (ATP binding cassette subfamily C member 5)
- ADRB2 (adrenoceptor beta 2)
- ALDH1A2 (aldehyde dehydrogenase 1 family member A2)
- C1S (complement C1s)
- CCL2 (C-C motif chemokine ligand 2)
- CD59 (CD59 molecule (CD59 blood group))
- CDH3 (cadherin 3)
- CENPU (centromere protein U)
- CNN3 (calponin 3)
- CPB1 (carboxypeptidase B1)
- CYP1B1 (cytochrome P450 family 1 subfamily B member 1)
- DTL (denticleless E3 ubiquitin protein ligase adapter)
- FGF13 (fibroblast growth factor 13)
- GALNT6 (polypeptide N-acetylgalactosaminyltransferase 6)
- GINS2 (GINS complex subunit 2)
- GPM6B (glycoprotein M6B)
- H4C3 (H4 clustered histone 3)
- HEY1 (hes related family bHLH transcription factor with YRPW motif 1)
- HP (haptoglobin)
- IFI27 (interferon alpha inducible protein 27)
- IGFBP7 (insulin like growth factor binding protein 7)
- ISG15 (ISG15 ubiquitin like modifier)
- LTF (lactotransferrin)
- MAD2L1 (mitotic arrest deficient 2 like 1)
- MT3 (metallothionein 3)
- MX1 (MX dynamin like GTPase 1)
- PRAME (PRAME nuclear receptor transcriptional regulator)
- PRDX2 (peroxiredoxin 2)
- RBP1 (retinol binding protein 1)
- SERPINA3 (serpin family A member 3)
- TAGLN (transgelin)
- UGCG (UDP-glucose ceramide glucosyltransferase)
- VCAM1 (vascular cell adhesion molecule 1)
- ZIC1 (Zic family zinc finger 1)

Gene set: BRD-K03063480_PF-477736_A549_24_h_3.33_um
